# OTS514_NCI-H2030

Organism: Homo sapiens
Source: Harmonizome dataset Tahoe Therapeutics Tahoe 100M Perturbation Atlas
Set type: drug perturbation
Association: gene-drug perturbation associations by differential expression of gene following drug perturbation
Measurement: gene expression by RNA-seq

OTS514 perturbation in NCI-H2030 cell line (Tahoe Therapeutics)

Increased expression (100):
- SAMD4A (sterile alpha motif domain containing 4A)
- NFAT5 (nuclear factor of activated T cells 5)
- ERO1A (endoplasmic reticulum oxidoreductase 1 alpha)
- PDE4D (phosphodiesterase 4D)
- TRIO (trio Rho guanine nucleotide exchange factor)
- PITPNC1 (phosphatidylinositol transfer protein cytoplasmic 1)
- WAC (WW domain containing adaptor with coiled-coil)
- ZFAND3 (zinc finger AN1-type containing 3)
- FMNL2 (formin like 2)
- PLOD2 (procollagen-lysine,2-oxoglutarate 5-dioxygenase 2)
- ARIH1 (ariadne RBR E3 ubiquitin protein ligase 1)
- RBM39 (RNA binding motif protein 39)
- FNDC3B (fibronectin type III domain containing 3B)
- PUM2 (pumilio RNA binding family member 2)
- ELL2 (elongation factor for RNA polymerase II 2)
- DSCAM (DS cell adhesion molecule)
- UBASH3B (ubiquitin associated and SH3 domain containing B)
- ANKRD11 (ankyrin repeat domain 11)
- CRIM1 (cysteine rich transmembrane BMP regulator 1)
- TBC1D8 (TBC1 domain family member 8)
- SMOC1 (SPARC related modular calcium binding 1)
- CNOT1 (CCR4-NOT transcription complex subunit 1)
- BIRC6 (baculoviral IAP repeat containing 6)
- FLNB (filamin B)
- EEF1G (eukaryotic translation elongation factor 1 gamma)
- ZNF207 (zinc finger protein 207)
- DOCK5 (dedicator of cytokinesis 5)
- SMURF2 (SMAD specific E3 ubiquitin protein ligase 2)
- RICTOR (RPTOR independent companion of MTOR complex 2)
- COPA (coat protein complex I subunit alpha)
- CCNL1 (cyclin L1)
- PARD3 (par-3 family cell polarity regulator)
- CCL5 (C-C motif chemokine ligand 5)
- EGFR (epidermal growth factor receptor)
- ITCH (itchy E3 ubiquitin protein ligase)
- MACF1 (microtubule actin crosslinking factor 1)
- HSPA5 (heat shock protein family A (Hsp70) member 5)
- CFLAR (CASP8 and FADD like apoptosis regulator)
- APP (amyloid beta precursor protein)
- LPP (LIM domain containing preferred translocation partner in lipoma)
- THSD4 (thrombospondin type 1 domain containing 4)
- STAT3 (signal transducer and activator of transcription 3)
- USP36 (ubiquitin specific peptidase 36)
- FAM107B (family with sequence similarity 107 member B)
- GBE1 (1,4-alpha-glucan branching enzyme 1)
- GPRC5A (G protein-coupled receptor class C group 5 member A)
- MT1X (metallothionein 1X)
- UBR5 (ubiquitin protein ligase E3 component n-recognin 5)
- MLLT10 (MLLT10 histone lysine methyltransferase DOT1L cofactor)
- MYOF (myoferlin)
- AKAP13 (A-kinase anchoring protein 13)
- MARK3 (microtubule affinity regulating kinase 3)
- USP34 (ubiquitin specific peptidase 34)
- STRN3 (striatin 3)
- P4HB (prolyl 4-hydroxylase subunit beta)
- ZSWIM6 (zinc finger SWIM-type containing 6)
- PPP6R3 (protein phosphatase 6 regulatory subunit 3)
- HERC4 (HECT and RLD domain containing E3 ubiquitin protein ligase 4)
- ZFR (zinc finger RNA binding protein)
- IGFBP3 (insulin like growth factor binding protein 3)
- GLG1 (golgi glycoprotein 1)
- ARHGAP26 (Rho GTPase activating protein 26)
- NUP98 (nucleoporin 98 and 96 precursor)
- MED13 (mediator complex subunit 13)
- NEDD4L (NEDD4 like E3 ubiquitin protein ligase)
- MKLN1 (muskelin 1)
- DOCK4 (dedicator of cytokinesis 4)
- PTK2 (protein tyrosine kinase 2)
- RCOR1 (REST corepressor 1)
- CSNK1A1 (casein kinase 1 alpha 1)
- SRGAP1 (SLIT-ROBO Rho GTPase activating protein 1)
- BASP1 (brain abundant membrane attached signal protein 1)
- RABGEF1 (RAB guanine nucleotide exchange factor 1)
- ABL2 (ABL proto-oncogene 2, non-receptor tyrosine kinase)
- CMIP (c-Maf inducing protein)
- RAB1A (RAB1A, member RAS oncogene family)
- PTPRJ (protein tyrosine phosphatase receptor type J)
- CUL3 (cullin 3)
- TBL1XR1 (TBL1X/Y related 1)
- AP2B1 (adaptor related protein complex 2 subunit beta 1)
- FBXO11 (F-box protein 11)
- NDRG1 (N-myc downstream regulated 1)
- CTBP2 (C-terminal binding protein 2)
- KCMF1 (potassium channel modulatory factor 1)
- EXT1 (exostosin glycosyltransferase 1)
- HNRNPC (heterogeneous nuclear ribonucleoprotein C)
- FUS (FUS DNA/RNA binding protein)
- ITGB5 (integrin subunit beta 5)
- HIVEP2 (HIVEP zinc finger 2)
- PPP4R3A (protein phosphatase 4 regulatory subunit 3A)
- ACTG1 (actin gamma 1)
- RBM6 (RNA binding motif protein 6)
- TRA2A (transformer 2 alpha homolog)
- FOXO3 (forkhead box O3)
- PTPRM (protein tyrosine phosphatase receptor type M)
- EEF2 (eukaryotic translation elongation factor 2)
- SVIL (supervillin)
- SIPA1L1 (signal induced proliferation associated 1 like 1)
- NEMF (nuclear export mediator factor)
- PHLDB2 (pleckstrin homology like domain family B member 2)

Decreased expression (100):
- FTL (ferritin light chain)
- TMSB10 (thymosin beta 10)
- TXNRD1 (thioredoxin reductase 1)
- TFPI2 (tissue factor pathway inhibitor 2)
- VIM (vimentin)
- HSP90AA1 (heat shock protein 90 alpha family class A member 1)
- GAPDH (glyceraldehyde-3-phosphate dehydrogenase)
- EGR1 (early growth response 1)
- RPL19 (ribosomal protein L19)
- PTMA (prothymosin alpha)
- FGB (fibrinogen beta chain)
- MT2A (metallothionein 2A)
- CXCL8 (C-X-C motif chemokine ligand 8)
- NQO1 (NAD(P)H quinone dehydrogenase 1)
- HSP90AB1 (heat shock protein 90 alpha family class B member 1)
- ITGB1 (integrin subunit beta 1)
- AKAP12 (A-kinase anchoring protein 12)
- TOP2A (DNA topoisomerase II alpha)
- RPS19 (ribosomal protein S19)
- RPLP1 (ribosomal protein lateral stalk subunit P1)
- YBX1 (Y-box binding protein 1)
- RPS29 (ribosomal protein S29)
- CALM2 (calmodulin 2)
- RPS27A (ribosomal protein S27a)
- PFN1 (profilin 1)
- COXFA4L3 (cytochrome c oxidase associated subunit FA4L3)
- BIRC3 (baculoviral IAP repeat containing 3)
- FTH1 (ferritin heavy chain 1)
- RPS21 (ribosomal protein S21)
- RPL31 (ribosomal protein L31)
- S100A11 (S100 calcium binding protein A11)
- RPL7 (ribosomal protein L7)
- ATP5F1E (ATP synthase F1 subunit epsilon)
- PSMA7 (proteasome 20S subunit alpha 7)
- RPS12 (ribosomal protein S12)
- CENPF (centromere protein F)
- ENO1 (enolase 1)
- NNMT (nicotinamide N-methyltransferase)
- POTEF (POTE ankyrin domain family member F)
- RPL23 (ribosomal protein L23)
- RPS15 (ribosomal protein S15)
- IER3 (immediate early response 3)
- RPS5 (ribosomal protein S5)
- RPS8 (ribosomal protein S8)
- S100A9 (S100 calcium binding protein A9)
- RPL36 (ribosomal protein L36)
- HMGB1 (high mobility group box 1)
- RPL12 (ribosomal protein L12)
- RPS16 (ribosomal protein S16)
- RPL8 (ribosomal protein L8)
- CALM1 (calmodulin 1)
- SEMA3A (semaphorin 3A)
- RPL32 (ribosomal protein L32)
- SERF2 (small EDRK-rich factor 2)
- PRDX1 (peroxiredoxin 1)
- FOS (Fos proto-oncogene, AP-1 transcription factor subunit)
- S100A6 (S100 calcium binding protein A6)
- FAU (FAU ubiquitin like and ribosomal protein S30 fusion)
- AREG (amphiregulin)
- LGALS1 (galectin 1)
- RPS3 (ribosomal protein S3)
- NSUN6 (NOP2/Sun RNA methyltransferase 6)
- RACK1 (receptor for activated C kinase 1)
- PRKDC (protein kinase, DNA-activated, catalytic subunit)
- CNRIP1 (cannabinoid receptor interacting protein 1)
- ASPH (aspartate beta-hydroxylase)
- RPL18 (ribosomal protein L18)
- HDAC9 (histone deacetylase 9)
- RPS17 (ribosomal protein S17)
- RPS27 (ribosomal protein S27)
- CBX3 (chromobox 3)
- MKI67 (marker of proliferation Ki-67)
- KLF6 (KLF transcription factor 6)
- RPS23 (ribosomal protein S23)
- GSTP1 (glutathione S-transferase pi 1)
- CCT5 (chaperonin containing TCP1 subunit 5)
- NCOA7 (nuclear receptor coactivator 7)
- RPL35A (ribosomal protein L35a)
- NUCKS1 (nuclear casein kinase and cyclin dependent kinase substrate 1)
- S100A10 (S100 calcium binding protein A10)
- RPLP2 (ribosomal protein lateral stalk subunit P2)
- TBC1D5 (TBC1 domain family member 5)
- STMN1 (stathmin 1)
- YWHAB (tyrosine 3-monooxygenase/tryptophan 5-monooxygenase activation protein beta)
- RPS25 (ribosomal protein S25)
- ATP5F1B (ATP synthase F1 subunit beta)
- TUBA1B (tubulin alpha 1b)
- PARK7 (Parkinsonism associated deglycase)
- EPGN (epithelial mitogen)
- LDHB (lactate dehydrogenase B)
- UBA52 (ubiquitin A-52 residue ribosomal protein fusion product 1)
- GRAMD1B (GRAM domain containing 1B)
- SEMA3C (semaphorin 3C)
- RPS14 (ribosomal protein S14)
- TPM4 (tropomyosin 4)
- COX4I1 (cytochrome c oxidase subunit 4I1)
- VPS72 (vacuolar protein sorting 72 homolog)
- RPS10 (ribosomal protein S10)
- RPL37A (ribosomal protein L37a)
- TAGLN2 (transgelin 2)
